# CPC004 VCAP 24H-norpramin-10.0

Organism: Homo sapiens
Source: Enrichr library LINCS L1000 Chem Pert
Set type: genes differentially expressed after treatment with a drug or compound
Resource: https://clue.io/

Up-regulated or higher (30):
- DNAJC9 (DnaJ heat shock protein family (Hsp40) member C9)
- NAXD (NAD(P)HX dehydratase)
- IDH2 (isocitrate dehydrogenase (NADP(+)) 2)
- CORO1A (coronin 1A)
- SPP1 (secreted phosphoprotein 1)
- MSH6 (mutS homolog 6)
- DPYSL4 (dihydropyrimidinase like 4)
- CLTA (clathrin light chain A)
- ARHGAP28 (Rho GTPase activating protein 28)
- EP400 (E1A binding protein p400)
- CLPX (caseinolytic mitochondrial matrix peptidase chaperone subunit X)
- CPNE1 (copine 1)
- CRISP1 (cysteine rich secretory protein 1)
- CHMP2B (charged multivesicular body protein 2B)
- CACYBP (calcyclin binding protein)
- GNB5 (G protein subunit beta 5)
- ADAMTS8 (ADAM metallopeptidase with thrombospondin type 1 motif 8)
- CHRDL1 (chordin like 1)
- ABL1 (ABL proto-oncogene 1, non-receptor tyrosine kinase)
- LSM14A (LSM14A mRNA processing body assembly factor)
- CIZ1 (CDKN1A interacting zinc finger protein 1)
- CD40 (CD40 molecule)
- ADH5 (alcohol dehydrogenase 5 (class III), chi polypeptide)
- GMNN (geminin DNA replication inhibitor)
- NOTCH1 (notch receptor 1)
- GHR (growth hormone receptor)
- CBFA2T2 (CBFA2/RUNX1 partner transcriptional co-repressor 2)
- CA12 (carbonic anhydrase 12)
- DLGAP1 (DLG associated protein 1)
- CDK2 (cyclin dependent kinase 2)

Down-regulated or lower (4):
- CCND2 (cyclin D2)
- HNRNPH2 (heterogeneous nuclear ribonucleoprotein H2)
- ITFG2 (integrin alpha FG-GAP repeat containing 2)
- WASHC3 (WASH complex subunit 3)
